Organism: Homo sapiens
Source: KEA3, L1000FWD kinase drug targets library
Content: genes that change under drugs that target the kinase (L1000)

Genes (460):
ABCC5, ACAT2, ACKR3, ACOT7, ACP3, ACTG2, ADA2, ADARB1, ADD3, ADGRL3, ADO, ADRB2, AFP, AGTR1, AK2, AKAP12, AKR1C1, ALDH1A3, ALDH6A1, AMBP, AMOTL2, ANO3, ANXA3, AOX1, AP2B1,
AP2M1, APP, ARHGAP29, ARL6IP5, ASNS, ASS1, ASXL2, ATF5, ATP2A3, ATP2C1, AZGP1, AZU1, BACE2, BCLAF1, BDH2, BEX1, BHLHE41, BLTP2, BPIFA1, BRD2, C2CD2, CA12, CALML3, CASP7, CAV1,
CAV2, CBFB, CCL20, CCN1, CCN2, CCT6A, CD200, CD320, CD36, CD44, CD82, CD99, CDC27, CDC42BPA, CDH2, CDKN1A, CDO1, CEACAM6, CEMIP, CFD, CH25H, CHAC1, CHD4, CHI3L2, CHMP4A,
CHST2, CKLF, CLC, CLDN3, CLDN4, CLIC4, CLU, CNTNAP2, CORO1C, CPD, CRIP1, CSNK1A1, CST3, CST6, CST7, CSTA, CTBP1, CTSH, CTSS, CUL5, CXCL1, CXCL11, CXCL14, CYBRD1, CYFIP2,
CYP1B1, CYP3A5, DACH1, DAPK1, DBT, DCAF16, DCN, DCT, DCUN1D4, DDX17, DDX27, DIPK1A, DLAT, DOCK9, DPYSL4, EFNA5, EFNB2, EGFL6, EIF1, EIF2B5, EIF4G1, EIF5A, ELANE, ELF1, ELOVL2,
ELP1, ENC1, ENDOD1, EPHX1, ERBB4, ERGIC2, EZR, FABP5, FAM131A, FAM169A, FAP, FBLN2, FBN2, FGFR1, FGFR2, FGL2, FNBP1L, FNDC3B, FOXG1, FSD1, FST, FUT8, FXR1, FXYD5, FZD10,
G6PD, GADD45B, GALC, GASK1B, GCA, GIMAP4, GLA, GLDC, GLG1, GLS, GNAI1, GNAL, GNAS, GOLGA8A, GOT1, GPM6B, GPRASP1, GPRC5A, GPX2, GRN, GULP1, HACD1, HADHA, HBB, HEG1,
HERC5, HEY1, HMGN3, HMOX1, HNRNPM, HOPX, HOXB6, HPGD, HPRT1, HSD17B2, HTRA2, ID4, IFI27, IFI6, IFIT1, IFIT3, IFITM3, IGFBP7, IGSF3, IKZF1, IL1R1, IL1RAP, IL1RN, IL6, ILF3,
INHBE, INPP4B, IQGAP1, ISG15, JMJD6, KCNE4, KLF10, KLK3, KMT2A, KPNA3, KPNB1, KRT17, KTN1, L1TD1, LAMB1, LAPTM5, LAT2, LGR4, LGR5, LIMCH1, LONP2, LRIG1, LRP4, LRRFIP1, LTF,
LYZ, MACROH2A1, MAGEA3, MAGEF1, MAOB, MAP1B, MAP3K5, MAP7, MATN2, MB, MBP, MCCC1, MDFIC, MDK, MEF2C, MGP, MMP11, MMP7, MMP9, MN1, MPPED2, MT1E, MT1F, MT1G, MT1H,
MT1HL1, MT1X, MTARC2, MTDH, MTPAP, MTUS1, MX1, MYBPC1, MYCL, MYL1, MYO5C, MYO6, NAA15, NADK, NAMPT, NANOG, NAP1L2, NAP1L3, NBL1, NBPF10, NDRG3, NEBL, NFIC, NMU, NNMT,
NOTCH2NLA, NPIPB3, NPY, NR2F2, NR2F6, NSG1, NTS, NUAK1, NUDT4, NUPR1, NXN, OSBPL1A, OSBPL3, P2RX5, PAN2, PAPSS2, PBX3, PCOLCE2, PCSK1N, PDCD4, PDE4C, PDE4DIP, PDLIM3, PEA15, PEG3,
PEX6, PFKFB3, PGAP1, PHLDA1, PHYH, PI3, PIK3R1, PIR, PLAAT1, PLAAT4, PLBD1, PLCB4, PLEKHA1, PLEKHB1, PLP1, PLPPR1, PLXNC1, POLR2H, PPBP, PRDX4, PROM1, PRPF6, PRRC2C, PRRG1, PSAT1,
PSMB1, PSMC3, PSMD2, PTBP1, PTHLH, PTN, PTPRN2, PTPRZ1, PXMP2, RAB5C, RAC2, RARRES1, RBBP8, RBP1, RCN1, RETREG1, REV3L, RFC4, RFNG, RFTN1, RGS1, RGS16, RHOBTB3, RHOH, RIN2,
RIOK3, RND3, RNF128, RNF167, ROBO1, RPL31, RPP38, RPS26, RPS4Y1, RRAGC, RRAS2, RSAD2, RTL8C, RUBCNL, SART3, SCAF11, SCARB2, SCG5, SCGB1A1, SCN3A, SCNN1A, SEC61G, SECISBP2L, SECTM1, SELENOW,
SERPINB2, SF3B1, SFTPA2, SFTPB, SFTPC, SH3BGRL, SLBP, SLC12A8, SLC16A1, SLC16A7, SLC25A11, SLC26A2, SLC2A4RG, SLC30A1, SLC39A8, SLC3A2, SLPI, SMARCC1, SNAP25, SNED1, SNHG14, SNX10, SON, SORBS1, SORL1,
SOX4, SPINK1, SRGN, SRP72, SRPRA, SRPX, SRRM2, SSBP2, ST18, ST3GAL5, STAM, STARD13, STEAP1, STX1A, SVIL, SYNCRIP, TACSTD2, TCEAL2, TCTA, TENT5A, TF, TFF1, TGM2, TLR4, TMPRSS2,
TNFRSF11B, TNNC1, TOP1, TOX3, TP63, TRIM14, TRIM24, TTC3, TTN, TUBB2B, TXN, TXNDC9, TXNIP, UBN1, UBXN4, UCHL1, UPP1, UQCRC2, USP3, UST, VCAN, VIM, WAC, WNK1, WSB1,
WWTR1, YWHAB, ZBTB10, ZBTB16, ZBTB20, ZDHHC17, ZFP36L1, ZNF586, ZNF721, ZW10

Set: PDGFRA CPC016 HEPG2 6H:BRD-K95763993-001-03-7:10
